Heterocronic Parabiosis Yg Manfhet GSE123117 1
Mus musculus, Enrichr library RNAseq Automatic GEO Signatures Mouse

Study: GSE123117
Set type: genes differentially expressed between conditions of a GEO RNA-seq study

Up-regulated or higher (250):
Coq10b, Srm, Odf2, Castor1, Nrg4, Nmd3, Fam76a, Ca1, Mcrip2, Esrra, Slc5a6, Dclre1a, Adcy6, GM28285, Slc2a9, Tnfrsf19, 2410002F23Rik, Timm10, Ndufaf4, Slc35b2, A930033H14Rik, Tbcel, E030018B13Rik, Pla2g12a, Tmed8,
Gtf3c2, Nucleolin, Cdc42ep1, Ttc7, Cyp2j9, Tbc1d16, Hoga1, Slc2a2, Xlr3a, Zbtb22, Slc60a2a, Eci2, Vwce, Cdv3, Pbx4, Cpsf4, Alpl, Sbds, Haus4, Ppp1cc, Zcchc24, Nampt, Slc10a1, Hdac11, Mmp15,
Gmnn, Nmrk1, Tor1a, Aifm2, Slc25a11, Xrn2, Cyp46a1, Crcp, Hira, Pfkm, Akr7a5, Amdhd2, Pnpla1, Nfx1, Ripk2, Selenoo, Unc5b, Gch1, Synj2, Asb1, Ccdc57, A430005L14Rik, Gpcpd1, Anxa7, Apoa5,
Supv3l1, Slc37a4, Gm17971, Ell3, Pptc7, Sh3glb1, Mafb, Gins2, Lrp4, Pbx1, Gsto1, Gys2, Cdk18, Stbd1, Znf41-ps, Rnaseh2a, Cep68, Znhit2, 2510039O18Rik, Rbm3, Zfp524, Mapk4, Tomm20, Cebpe, Prpsap1,
Rnf145, Glrx5, Shpk, Alas1, Aldh1a3, H2-T13, Aprt, Marchf5, Tent4a, Hamp, Wee1, Paqr7, Itpka, Usp30, Pgpep1l, Slc25a10, Adarb1, Ddhd2, Aqp11, 5031439G07Rik, Ak2, Bhlhe41, Lonrf1, Fads3, Selenoh,
Rnf166, Efhd2, Pfdn2, Thap11, Adora1, Nav2, Trim62, Nr2f2, Rpl5, Ak6, Ppif, Serpina6, Timm9, Tmem266, Usp22, Gpd1l, Ogfod2, Fgfrl1, Il15ra, Tmem181a, Vdac2, Pex11b, Ccne1, Timm17a, Aimp1,
Slc7a2, Chrnb2, Sumo1, Hlf, Fzd4, L3hypdh, Rapgef1, Per2, Zfp768, Sec22c, Bri3, Kdsr, Pex11a, Ciart, Dbp, Timm8a1, Mfsd2a, Plcg1, Osbpl5, Rab43, Kctd13, Xpot, Hcn3, Gstt2, Syne3,
Cpeb1, Rab3a, Lpgat1, Fitm2, Rab3d, Efr3b, Atl2, Pdcd2l, Map2k3, Abcf1, Nsmce4a, Gm14391, Txnrd3, Zfas1, Vsig10l, Emc6, Tef, Mul1, Bnip3, Cimip3, Lrit2, Cyp2a5, Nup50, Per3, Cyth1,
Tbxa2r, F3, Rorc, Aamdc, Rassf5, Gnl1, Rhoq, P2ry2, Ccdc152, Iffo1, Syde2, Ubtf, Mia2, Fam20b, Sox12, Slc20a1, Eepd1, Gm37317, Mrps9, Imp3, Hectd3, Ipo5, Eif4b, Lmln, Lrit1,
Nanp, Fam169a, Marveld1, Nceh1, Per1, Pklr, Zfp639, Eef2k, Gna12, Klf13, Uchl4, Usp2, Mtres1, Hnrnpd, Rbfa, Sipa1l2, Pcsk4, Mthfd1l, Dbr1, Aatf, Homer2, Nt5dc2, Mtfr1l, Plekhg6, Cep131

Down-regulated or lower (250):
Lman2l, Rbm14, Calu, Tgif1, Irf6, Alkbh7, Hspb1, Josd2, Leo1, Snrpg, Myh9, Mad2l2, Dennd2b, Akap12, Grhpr, Mvk, Clic4, Wnk1, Canx, Celsr1, Sesn3, Flt1, Hnrnpc, Rtp3, Ube2u,
Caprin1, Abtb2, Cmah, Slc45a3, Mrps25, Btg1, Pdia6, Proser2, Edem1, Helz2, Cdh1, B3galt1, Depp1, Chrm3, Sdf2l1, Fndc3a, Gimap4, Fermt2, Rdh11, Tubb2a, Rfxank, Ypel2, Snap23, Rpn1, Kynu,
Selenok, Tardbp, Clcn6, Cldn1, Atp6-ps, Ncoa5, Acat2, Sqle, Ggcx, Cars2, Lrp5, Cltc, Borcs8, Diaph1, Insig1, Mical2, Fpgs, Ddost, Ralgps1, Ubc, Lasp1, Slc41a2, Klf12, Egr1, Stip1,
Bmal1, Bltp1, Palld, Sigmar1, Zfp950, Fnbp1l, Hmgcs1, Cenpt, Psen2, Shank2, Hsd3b7, Pkm, Stra6l, Desi2, Trp53inp1, Clpx, Arhgap26, Zfhx4, Wdr97, Acnat1, Zfyve1, Cetn2, Mug7-ps, Acly, Mthfr,
Szt2, Pnrc1, Tars1, Nf1, Tymp, Mvd, Dynll1, Sgip1, Pdk4, Gm20589, Gale, Mrps27, Kpnb1, Grk5, Srms, Ppp1r3b, Tmie, Ap2a2, Rbm12b1, Calr, Eps8l2, Pxmp4, Nfil3, Slc22a15, Jmjd1c,
Net1, Ccng2, Nbas, Sco2, Arhgef19, Lss, P2ry4, Raph1, Ablim3, Stard13, Sorbs2, S100a9, Lgalsl, Tnfaip2, Cgn, Dusp16, Morf4l2, Nedd4l, Gm3052, Avpr1a, Manf, Gm4956, Gldc, Cilk1, Hspa4l,
Tecpr2, Ints10, Dhrs9, Tlcd2, Rnf144b, Asap2, Asb13, Ttc41, Zfp36l1, Krt18, Smcr8, Gm4952, Ints3, Coa3, Kyat1, Slc30a10, Spon2, Phf8, Cyp4f17, Zbtb21, Prdm10, Idi1, Pdia3, Fbxl19, Prmt2,
Slc60a2-ps2, Mrtfb, Pde9a, Fmn1, Calm1, Ern1, Gdf15, Tmx2, Stx4a, Pter, Syvn1, Sphk2, Amt, Cnnm4, Insig2, Kat6b, Dhcr7, Cxadr, Chad, Fmnl2, Clock, Cpeb2, H2bc21, Pnrc2, Copz1,
Acat3, Crot, Nipal3, Hsph1, Atp2a2, Idi1-ps1, Irf2bp2, Pdia4, Osmr, Megf9, Flrt1, Dtx4, Acmsd, Irak2, Pnkd, Mug3-ps, Pea15a, Nhsl1, Krt8, Map3k13, Tfpi2, Slx4ip, Pnp, Nelfa, Itsn1,
Kdm4a, Zfp968-ps, Cndp2, D930048N14Rik, Hsd17b12, Cyp2c70, Gadd45b, Gm28819, Osgin1, Acnat2, Mmab, Jpt2, Crip2, Chka, Hsp90aa1, Lnx2, Fosl2, Oxnad1, Steap3, Cyp51, Foxp1, Lrfn3, Dpp9, Cars1, Spsb3
